# CPC014 HT29 6H-z2777-10.0

Organism: Homo sapiens
Source: Enrichr library LINCS L1000 Chem Pert
Set type: genes differentially expressed after treatment with a drug or compound
Resource: https://clue.io/

Up-regulated or higher (10):
AASS, CCND2, ZNF10, ATXN10, CEP76, CPD, PLCE1, DYNC1LI2, C5, PPP1R14B

Down-regulated or lower (15):
ABCA5, ARHGAP33, ARL2BP, CUL9, DLEC1, EVL, GOLGB1, HPCAL4, IGFBP2, IGL, IL1R1, MYDGF, NHLRC2, NPM1, NPM3
